Organism: Homo sapiens
Source: Harmonizome dataset Carcinogenome Chemical Perturbation Carcinogenicity Signatures
Set type: small molecule perturbation
Association: gene-small molecule perturbation associations by differential expression of gene following small molecule perturbation
Measurement: gene expression by L1000 assay

Increased expression (23):
PPARG, LCN2, ABCC5, MAMLD1, PRR15L, STIMATE, UBQLN2, PPP1R13B, RNF167, LYN, SSBP2, ATP11B, HOOK2, PLSCR3, GPATCH8, TPD52L2, CCNF, IKBKE, JADE2, MAGEA6, BZW2, ADH5, LTBR

Decreased expression (12):
NT5DC2 TSEN2 CHMP4B TARBP1 CDC25B OXA1L LSM5 IRX4 GDF15 RAP1GAP TAOK3 IGF2BP2

Set: CRCGN011_HEPG2_24H:M11
carbon-tetrachloride 2.46 um perturbation at 24 h in HEPG2 (Carcinogenome)
